# SA-88642

Organism: Homo sapiens
Source: Enrichr library LINCS L1000 Chem Pert Consensus Sigs
Set type: genes differentially expressed after treatment with a drug or compound
Resource: https://maayanlab.cloud/sigcom-lincs/#/Download

Up-regulated or higher (241):
ADAT1, ADD3, ADGRG2, ADIRF, ADNP, AGR2, AKR1C3, ALB, ALCAM, ALDH5A1, ALDOB, ALOX15B, ANO1, ANOS1, ANXA2, ANXA3, APLP2, APOBEC3A, APOC3, ARG1, ARPP21, AZGP1, BEX1, BUB3, CA3,
CADM1, CASP10, CD40, CDH1, CDH2, CDK6, CDK7, CEACAM1, CEACAM6, CETN2, CHMP4A, CLDN3, CLGN, CLIC3, CLIC4, CLU, COCH, COMP, CRIP1, CRISP3, CRP, CSRP3, CUTC, CXADR, CXCL11,
DCLRE1C, DESI2, DGAT1, DHCR7, DIO2, DLX5, DPYSL3, DSG2, DUOX1, DUSP4, E2F2, EDNRA, EGR3, ENC1, ENPP1, ERG28, ESR1, ETS2, F2RL1, F5, FABP1, FBP1, FDPS, FHL1, FLRT3,
FMOD, FXYD3, G0S2, G3BP1, GALC, GALNT10, GALNT6, GC, GCH1, GJA1, GNPDA1, GPX7, GSPT2, GSTP1, HERC5, HERC6, HMGCS1, ICAM1, ICAM2, ICAM4, ID4, IFI27, IFI30, IFI44, IFI44L,
IFI6, IFIH1, IFIT1, IFIT3, IFITM1, IL13RA2, IL20RA, INHBA, IRF7, IRF9, IRX5, ITPR3, ITPRID2, KCNAB1, KCNN4, KCTD14, KIF18A, KLF5, KLK5, KRT15, KRT23, KRT7, LAMC2, LAMP5, LANCL1,
LGALS4, LIPG, LRRC17, LY6E, LY75, LYN, MAGED1, MAP7, MAPKAPK3, MARCKSL1, MAST2, MEF2C, MGP, MMP7, MN1, MRPS16, MSMB, MSMO1, MTMR11, MX1, MXRA7, MYB, MYBPC1, MYBPC2, MYH1,
MYH2, MYL2, NAAA, NEBL, NFATC3, NREP, NSDHL, NSG1, NT5E, NTRK2, OAS1, OAS2, OAS3, OASL, OFD1, OLFM4, ORM1, OXTR, PAK1, PCLO, PCOLCE2, PDZK1, PHTF1, PIP, PKIA,
PLCB4, PLSCR3, PNKP, POLR3G, PPP1R3C, PRKCZ, PRKD2, PROM1, PRR15L, PRR4, PRR7, PRSS3, PTPRN2, PYROXD1, RABEP2, RELB, RNF167, RRAGD, RSAD2, RUBCNL, S100A2, S100A6, SCGB2A1, SCGB2A2, SCUBE2,
SELENOW, SERPINA1, SERPINA5, SEZ6L2, SFRP1, SIRT3, SKA1, SLC16A1, SLC22A4, SLC30A1, SLC39A6, SLC3A1, SLC44A4, SLC67A1, SMC3, SORBS2, SORD, SOX9, SPAG1, SPOCK1, SQLE, STX1A, SYNJ2, TESC, TFAP2A,
TFF1, TFF3, TM4SF1, TM4SF5, TNFSF10, TNNT1, TRIB2, TSPAN8, UBR7, VDAC1, VEZF1, VIM, VNN1, WEE1, WIF1, ZNF165

Down-regulated or lower (243):
ABCA8, ABCG2, ABHD4, ABL1, ACACA, ACKR3, ADAMTS1, AHNAK, AKAP12, AKR1C2, AP2B1, APIP, ARPP19, ASPH, ASS1, ATF3, ATF4, ATP2B4, ATP5F1C, AUH, BAG3, BECN1, BNC2, BPHL, BPIFA1,
BSG, CA12, CALM3, CCDC86, CCL17, CCL22, CCNB2, CCR7, CD209, CD53, CD84, CD99, CDC25B, CDC42SE1, CDKN1B, CELF2, CHL1, CHN1, CHRNA1, CLDN8, CLEC2B, COL15A1, COL1A2, COL6A1, COL6A2,
CPA3, CRABP2, CRELD2, CSRP2, CSTA, CTSZ, CUX1, CXCL13, CXCL8, CYP1A1, DAB2, DCN, DHRS9, DIP2C, DNAJC7, DNASE1L3, DSP, DST, EFNA5, EIF3H, EIF3M, EIF5A, EMX2, ENTPD4, EPHX1,
F3, FAM114A1, FAM13A, FEZ1, FGA, FGB, FGFBP1, FN1, FNBP1, FOXD1, FOXO1, FST, FXR1, GABARAPL1, GADD45A, GEM, GNA15, GNAI1, GNAS, GNG11, GOLT1B, GPC4, GPRC5B, GRB7, GTPBP4,
HNRNPA0, HOXB2, HOXB6, HOXB7, HPGD, HPGDS, HS3ST2, HSP90B1, HSPA12A, IDH3B, IFFO1, IKZF1, IL2RB, IL6, ITM2C, KCNS3, KDM5D, KIAA0753, KIF20A, KIT, KLF9, KLK12, LAIR1, LAMB1, LAPTM4B,
LCN2, LIMCH1, LITAF, LOXL2, LPP, LPXN, MAGEA10, MAGEA3, MAL, MAN1C1, MAPK1, MAPK10, MBP, MCOLN1, MDFIC, MKNK1, MMP12, MPPED2, MRPS2, MSH6, MTUS1, MUC2, MUC4, MYCL, NAMPT,
NDN, NDRG1, NDRG2, NMU, NPIPB3, NRCAM, NRN1, NXN, OLFML2A, OPHN1, OTUB1, PCLAF, PDCD6, PDGFRA, PDHX, PDZRN3, PEG10, PFKP, PGAM1, PGBD5, PI3, PIK3CD, PITRM1, PITX1, PLOD2,
PLS3, PMM2, PPP1R14B, PRRC2B, PRRG1, PSMD3, PTGS1, PWP1, PXDN, R3HDM4, RAB6B, RAD23B, RASSF1, RCAN2, REG1B, REG3A, RGS1, RNF130, RPS4Y1, RTL8C, RXRA, S100A9, SAMSN1, SCD5, SCN3A,
SEC61B, SEMA3C, SERPINF1, SERTAD2, SLA, SLC1A3, SLC75A1, SLC7A5, SLCO2B1, SNCAIP, SNRPA1, SNX10, SOD2, STAB1, STAM, STMN2, STON1, SV2B, SVEP1, TDG, TFPI, THSD7A, TKT, TMEM100, TMEM176A,
TNFRSF10B, TNFRSF21, TNS3, TP53BP2, TSPAN12, TUBB, TUBB2A, TXN, TXNRD1, UGT2B17, WASF2, WNT5A, WNT5B, WWC3, WWTR1, YAP1, ZBTB10, ZNF395
